# GSE241036_4_v_2_ethanol_mouse

Organism: Mus musculus (genes given as human orthologs)
Source: Harmonizome dataset RummaGEO Drug Perturbation Signatures
Set type: drug perturbation
Association: gene-drug perturbation associations by differential expression of gene following drug perturbation
Measurement: gene expression by RNA-seq

hepatocytes wt liver vs liver cells smsrko (RummaGEO, )

Increased expression (1406):
MCAM, RTN1, PRF1, PLAC9, PBX1, GIPC3, AAMDC, DHDH, RETSAT, TFR2, LMAN2L, FTCD, VSTM4, KCNIP3, RPS6KB2, RMDN1, REM1, EXOC3L2, PITPNC1, HPS5, CROT, TMEM204, SLC22A5, ABHD18, NR0B2,
AGXT, DHRS7, CRISPLD2, AP1B1, PEX19, PITPNM3, CXCL12, DCHS1, ZGPAT, VWA3B, TANGO2, GLT1D1, TSHZ2, PLOD1, TNRC18, PRODH2, PGLYRP2, COL6A3, PET117, ECE1, PCDH11X, TMEM219, SFT2D2, FBLN7, FBLN1,
SPATA31F1, FBXO31, ATP5F1E, MXRA7, WNT2, MEF2C, ITGA8, PC, IAH1, FGF12, MASP1, ABCG8, GFRA1, CXCR3, KLF9, FXYD1, TMEM143, ART3, GPT, HSD11B1, SLC2A2, AMOTL1, CHDH, PCMTD1, ATP8B1,
GLO1, GSTK1, SEPTIN4, TNS1, ZNF467, SRPX, TMEM205, AKAP12, FECH, LAYN, PPM1B, ASIC5, EMCN, PEMT, NPL, NXPE2, CDH13, DNAJC19, MMUT, PINK1, H2AZ2, RFNG, RMND5A, SLC27A5, FCAMR,
TPO, ISLR, FUCA1, PCDHA6, GALM, MOCS1, FMO2, MS4A8, GPAT4, PADI2, FBXO21, TAPT1, GPR65, ANK2, PRR33, SORD, SRSF4, OAF, IDH2, MC3R, SERINC2, COL16A1, COLEC10, PCSK4, MTUS1,
WIPF3, FZD4, DNASE1L3, ADGRA2, OGDH, PROZ, FAM167B, NAV1, ATP2B4, ITSN1, CCM2L, DTD2, ECM1, ZCCHC18, PIPOX, KYNU, ART4, AQP4, GGACT, SLC43A3, LHFPL2, MMP11, PYROXD2, F12, PDGFD,
CCDC107, ANGPTL6, SFT2D1, EHHADH, STK11, ADAMTS10, HS6ST2, TLCD4, MROH2A, CAV1, DDI2, GUCY1B1, SEMA3F, APMAP, NOTCH3, CD200, ALAD, ITGA1, IGSF10, MYORG, GRAMD1B, ANK3, FKBP2, GYPC, CACNA2D1,
ATG3, MAVS, ABCB6, WNT9B, SOX6, ANGPTL2, LZTS3, CSAD, CNTFR, C2CD2, TAMALIN, CCL27, CPN2, PIGP, NR2F2, MLXIPL, ROR1, PLG, TNRC6B, ANKS4B, DPYS, RIN2, APOH, PLD6, SAMD12,
CALCOCO1, CIAO3, TP53INP2, MICOS13, DKK3, RGR, OSBPL1A, ECHS1, SLC16A10, GRB14, HADHB, BRSK1, TRARG1, DHRS3, GTF2I, TMEM37, MYO18A, CDC14B, HAAO, ACAD11, PDGFRB, PRXL2B, TEF, MAPK13, PLXNB2,
RNF186, PNPLA8, TLCD1, ASPA, SEMA3D, VPS9D1, FXYD3, GNA12, LAMA2, UQCR11, BDH1, BEX2, ANAPC13, MGAM, ETFDH, HGF, TRMT2B, ADGRF5, SEMA4G, TNFRSF19, GHRL, AMELX, GJA4, DES, ABCB11,
NDUFC1, CNPY2, PDGFRA, LAMC1, LURAP1L, TTC7A, MSRB1, PSKH1, TESK2, PANK1, NAA60, ETFB, AMOTL2, KLB, SLC27A2, ACOX1, FOXO4, SEMA6C, CORO2B, ALDOB, ST6GALNAC3, GLUD1, PDE4C, GZF1, ST6GALNAC6,
RAB3A, PLCG1, KANK1, RAB43, ADCY6, MYCBP2, IYD, GPR12, OR52H1, PSMD9, MCEE, NUTF2, ENG, HMGCS2, AUH, CYP1B1, BCKDHB, D2HGDH, DLG3, BMP10, ATOSA, CPN1, RBL2, TRAK1, PKP1,
DCAF11, DYNLL2, CCDC160, LMO7, MEGF9, TGFBR3, RILP, MFN2, FGD5, KLHL36, BMP2, ST8SIA6, SYT9, DIDO1, UROC1, BRF1, ECI1, NDUFA8, RDH16, WBP1L, STAB2, LUM, ANKRD16, FN3K, ARAP3,
APOC2, C1QTNF2, CERS4, GZMB, AKR7A2, WLS, SLC25A23, TSPAN18, SCARF1, GCKR, HACL1, DYRK1B, ABI3BP, PCYT2, ACAA2, ESRRB, EPN1, KLHL3, DDRGK1, ACAD8, ALDH4A1, MIA3, NDUFA2, MCCC1, FAM20A,
COL14A1, NARF, NR2F6, MCC, SCARB2, MASP2, NPR1, MAST3, SCLY, ADGRG6, LAMA4, HEBP1, NR1I2, PEX16, CEP131, SGPP1, SLC26A4, SNRK, SEMA6A, ITM2B, IGFBP4, PTPRD, GNAO1, METTL26, PPP6R2,
THNSL2, LAMB1, FADS2, NMNAT2, FLVCR2, NTM, SYTL1, ERG, S100A4, SLC35E2B, EFEMP1, DHTKD1, AQP1, C2orf72, FAHD1, ADRA2B, RTL4, OPLAH, OS9, LRP1, CPLX2, TMTC2, C1QTNF1, SMAD6, RGS5,
RTP3, HNF4A, BRAP, BAAT, MFAP5, MPC1, SIRT3, C1orf115, RNF169, NR5A2, KIF12, PXMP4, MCTP1, NLRP6, CHST15, RNASET2, LMTK1, SLC10A5, CFAP68, R3HDM4, ALDH2, ALDH16A1, GLIS2, INPP5B, ATP5ME,
EPHB4, RAPGEF3, CIDEB, SLC4A3, GLTPD2, LYPLA1, PHACTR2, GCC1, SSBP3, HSD17B13, MAP4K2, NKG7, ACAA1, CD36, LYZL4, BHMT2, ADCYAP1R1, NHERF2, THRA, DGKA, CHN2, SCARB1, DCX, CAMTA2, EMILIN1,
DFFA, A1CF, RNASE4, RXRA, USF3, NRP2, HADH, ALAS1, HAO1, FDXR, ARHGEF17, ABHD3, SMIM20, PFKFB2, MEIS2, TIMP2, IPO8, SLC12A9, PLPPR1, RGL2, BMP5, HAND2, SPTSSA, GCSAM, ABCD1,
TCN2, STARD7, AKAP1, SCN7A, EFS, RIDA, BLK, SIRT5, DENND2D, PEX11A, ACO2, EFEMP2, PDZK1, COX6C, PVRIG, ADCY9, PAOX, F10, MGLL, EPHA7, ZZEF1, PLEKHA7, TFPI, FEV, CISD1,
PYCR3, KMT2D, MAP2, PCP4L1, CCDC102A, LRRN3, ADAM19, AMFR, ACAD10, CACNA1D, SIX3, NR1H4, EHD3, FGFR3, IDUA, ESAM, GANC, SERPINC1, ABCG5, NF2, ENPP1, SULT1A1, PRSS23, DPYSL4, AASS,
GATM, TSC2, ABCD2, ARRB1, ZNF395, PDE3A, LRPAP1, MTFP1, SMLR1, PLEKHA6, HERPUD1, KCNN2, MARCHF2, FSTL1, KLHL23, SEC16B, ITPKB, ACADSB, PROX1, PCSK7, SLC25A10, EPHA3, ATP5MC3, KRT19, TMEM147,
PPP1R16B, CTSH, EPB41L4B, HADHA, AGMAT, GRIP2, CPQ, MTTP, ZNF354B, ANTXR1, SAFB2, KIAA1614, HPD, SLC25A11, CD24, TBC1D16, SMPD2, ADAMTS2, S1PR5, CHST13, ACSM3, TM6SF2, EXOC3L1, C1orf21, PTGIS,
NDUFS1, FSCN1, ACY1, RHBDL3, WDTC1, CX3CR1, ALDH8A1, PER2, LAMA1, MARK1, EGFL7, SCTR, SLC5A1, PID1, SLC25A47, GDA, GLYCTK, AOX1, APP, FAH, WWC1, MDH1, SELENOO, MPC2, NDUFV2,
LIPA, RNF123, DOLPP1, F2R, IGFBP3, HSD17B11, LACTB, TMEM44, DPP4, TPPP, ASTN2, MRPL4, DECR2, ADORA2A, GRIK5, NDUFS2, CHRNA2, ESRP2, SHANK3, CD302, NFIB, SPARC, RNF43, HPGD, C1RL,
TMEM184A, PRKD3, ESRP1, VASH1, PODN, ARHGAP15, NDUFB6, SLC7A2, TXNRD2, UQCRFS1, PCDHGC3, VMAC, CHD3, PLXNA4, DPYD, APOC4, TDO2, ABHD15, MPRIP, LHPP, MRPS34, COLEC11, NDUFA1, SLC35D1, CREB3L3,
NIT1, RGS7BP, GYS2, ARMCX1, CADM3, DBP, BCO2, REEP6, ETFA, NADSYN1, DDT, TMEM88, ARAP1, ACOX2, SAR1B, PLXND1, SOX5, SHPK, CDIP1, FAM171A1, FMC1, HDAC7, ELMO3, ABCD3, MIGA2,
MFSD12, CNST, MAF, ALDH5A1, ARRDC2, SPRN, SMOC1, HPN, VPS13D, TBL1XR1, PXMP2, HAGH, LZTS1, SERPINA6, PRDM16, TBX20, HMGCL, RAB3D, EPOR, KMO, TTC28, OR13D1, ARHGAP23, FCGRT, CD1D,
RMND1, GDF6, DRAM2, TTC36, DOCK6, PSAP, IL1RAP, HTRA1, DNAJC12, COL5A1, QPRT, FRAT1, NGEF, EIF4EBP2, CRAT, ESR2, MYCT1, TXLNB, COQ9, PAPLN, SYNE3, CDH3, TBKBP1, FITM2, SGPP2,
DNMBP, SPARCL1, SLC12A8, LIPE, SLC45A3, SLC16A5, PAMR1, HRG, TSPAN7, ELL, GPAT2, CDHR5, MLYCD, CYSLTR1, VPS13C, HECTD4, NRXN1, ATP5F1A, ECHDC2, TENM3, RERG, N4BP2L1, PKP3, KLHDC8B, BPHL,
CCDC152, LTBP4, ADAMTS13, MXD4, MYO15B, ESRRA, GABARAPL1, ZCCHC24, TSEN34, CBX4, HDAC11, SLC31A1, KIFC2, ASGR2, RBFOX3, LARS2, SPRY1, TMEM52B, UROD, ARMCX4, CLMN, APOA2, IVD, CTDSP1, CHP1,
HPSE, LOXL1, MAP3K13, KCNAB2, CHCHD2, SNX33, POLR3GL, ATP5PD, SLC1A2, NAXD, PAX9, ZHX1, RBM47, SMARCA2, NTNG2, GRHL3, CCBE1, MGP, ALPL, NOTCH4, PPARA, MTSS2, LRAT, ADAM11, KCNJ8,
RARRES2, DUSP12, INHBC, LRRC3, HES6, NDRG3, RELN, ATP5MG, GSTZ1, PLXNC1, GGT5, TMEM98, LTBP1, PLAAT3, TNFRSF25, BGN, PTPRB, ANGPTL3, FMO5, PPARGC1B, ADAMDEC1, ANPEP, SHMT1, CCS, MXRA8,
TAOK3, FIGN, SLC49A3, RAC3, C5AR2, WDR86, SMIM36, AARD, FLT4, MAMSTR, LAMTOR4, ST3GAL5, ADK, PLIN5, GABRA3, ELK3, FREM1, TEK, TMEM220, CD300LG, STAB1, CECR2, GCK, CCDC28B, CTSF,
TNRC6C, ATP1B1, NR1I3, CLCC1, TMEM94, CTCFL, POSTN, AMDHD1, DMAC2, CLIC6, CEP250, HLF, MAN2B2, CPZ, SEMA4A, DENND2A, ADAMTSL3, CYP19A1, PCOLCE, CRIP2, HGD, DBN1, PPM1K, COL24A1, VNN1,
ADAP2, GNS, HOGA1, RGS6, TMEM47, PRODH, MTCH1, APOE, RAB27A, MMP19, NOS3, FBP1, MAGIX, C19orf12, ATPSCKMT, TMPRSS6, GUCD1, MAMDC2, KLHDC7A, DECR1, AGMO, ABHD14B, CCL19, NR1H3, FURIN,
CPS1, PLCB1, ANXA6, MMP17, KMT2C, MPZ, VKORC1, CD80, PUS10, TZMP1, NOTUM, VIPR1, ATP11C, TPCN1, GDF2, EPHX2, KDR, TINAGL1, SLC6A13, EPB41, MMD, SH3BP5, MIIP, HSPG2, BCKDHA,
HELZ, SFXN2, DIXDC1, RHOJ, ACSL1, SLC37A4, ACOT8, TTPA, TBX3, ABAT, ME3, PCBP4, TIMP3, FBXO8, CLEC1A, RILPL2, CA8, OSBPL7, ENPEP, SLC10A1, ATL2, SULF2, KIF13B, ACADVL, NFIA,
EPHA1, CEBPA, NKAIN2, PROC, SLC17A2, CIB2, BBOX1, TMT1B, ALDH6A1, SPNS3, SLC25A42, B4GALT4, CYYR1, PCK1, CDO1, ERBB3, MGRN1, SLC12A7, CBR4, MTARC2, TNS2, SUGCT, TMEM59, PCNT, RAB17,
TP53I11, PTH1R, RHOBTB1, TIE1, DEPTOR, MEIS1, HJURP, TSPAN2, SLAMF8, SRR, DMD, ADGRG2, MN1, PDE3B, NUDT12, STIM1, CLK1, L2HGDH, RARG, ATP5PF, SLC29A1, COL8A1, SUCNR1, EVA1A, USHBP1,
CPT1A, CRACR2B, AIF1L, FBH1, ACTA2, PTPRT, PIK3C2B, SCP2, CCDC3, C9orf152, ADAMTSL2, STARD5, PDE10A, ABCC6, ADH4, KISS1R, SDSL, COPS6, SERPIND1, HINT2, UBE2H, KLHL29, ANGPT1, DDR2, SLCO3A1,
EPS8, AGPAT3, TOR1A, ADSS1, HNMT, XYLB, RCBTB2, ZNF707, USE1, PIK3R2, PCCB, PCYOX1, JAM3, STARD10, CFAP251, LCAT, QDPR, SCNN1A, UPB1, KANK3, TMEM53, IL15RA, C1QTNF5, CHCHD10, FAM193B,
SIRT7, PHKA2, KLC4, PHACTR1, ISOC1, ETNK2, KCNK2, DCN, IRS1, IGFBP7, PRKD1, ITPKA, ABHD16A, GPIHBP1, RSRP1, RECK, AGA, NDUFB9, HJV, SLC2A9, MAN2C1, PXDN, ASAH2, MCCC2, ROBO4,
LAMP2, APOC1, NDUFB2, THBS2, RNF130, AXIN2, VAMP8, EDNRB, FMO1, ADH1C, SEMA5A, AADAC, RPL3, SLC16A12, TRO, NADK2, LRP4, SLC12A5, MPZL2, ATG4D, SYNE1, NNT, FOXF1, ST3GAL3, IFT172,
IL11RA, CLEC4G, RCL1, VAV3, GNE, ADHFE1, PLA2R1, KALRN, ERBB2, FBXO9, ST3GAL4, JAK3, PDK2, LPCAT1, CLUH, MMRN2, LHX2, PEX5, WFDC1, SDHD, CYP2E1, NQO2, NYNRIN, MAPK14, BAIAP2L2,
EPAS1, ILDR2, HP1BP3, EEF2K, RBP4, TCF7L2, SUCLG1, NCAM1, ASL, SLCO1B3, CHPT1, TPBGL, DNASE2B, NDUFB10, PRELP, ERMP1, LMOD1, GUCY1A1, ADAMTS12, EI24, SHANK2, DENND5B, REN, MFSD1, GABBR2,
AZGP1, APLP2, ATRNL1, CHAC2, INSR, TSPAN31, GCGR, HSDL2, PEAR1, GCDH, SDF4, HDGFL3, FBN1, SLC25A20, DNAJB13, UQCC3, PCSK6, COL6A1, APOF, CHD6, CIT, RASGRP2, ACSM5, AMACR, CTSO,
PECR, SLC25A15, GLUL, DAAM2, NAPRT, ADAM23, GDF10, CYB5A, STRADB, HEPH, SIAE, RCN3, C1QTNF7, FYCO1, NIPSNAP1, C16orf89, MGAT1, AADAT, ARHGEF19, SLC38A4, ECSCR, ACADL, RANBP10, RASGRP3, ADAM15,
OSBPL5, KIF7, BACE1, DGAT2, DDX25, COX4I1, BCHE, SLC8B1, TMEM100, PAH, PLSCR4, PEX7, SEC14L2, TLE2, SLC67A1, EGLN2, CKMT1B, PLEKHB1, C8G, PIGR, CALCRL, LAMA5, CDC50B, ZFAND6, FAAH,
UQCRH, ATP9A, MROH6, LDHB, PTS, CUX2, UNC5A, LIMA1, CUX1, SIGIRR, SARAF, TMEM25, MAPT, NLRP1, OLFML1, STARD8, HECTD3, SYT1, ECI2, FRY, FLRT2, BCAS3, CLSTN1, ACADS, PCSK5,
AMPH, SLC16A7, AFAP1L2, MOSPD3, LTBP3, THY1, RAP1GAP, KLKB1, EYA4, HSD17B4, PARD3B, LPAR1, PDCD4, CLEC14A, TTC38, TNXB, AQP11, TXNDC15, SEPHS2, FZD1, EBPL, TLN2, SLC25A13, SYNRG, ARHGEF15,
SH3TC1, GPD1L, GJC2, MADD, ACBD5, ATRAID, SOD3, COL18A1, SEC31B, TOMM40L, TNFRSF21, FADS6, DLC1, FLT1, PRR16, COL6A2, TAOK2, SDHA, MAOB, NDUFB11, GATD3, ACOT12, NRGN, OLFML3, GGT6,
BCAR3, CPOX, SLC16A2, TCF21, ARFGAP2, OBSL1, OXLD1, C12orf57, TTR, BTNL9, SS18L2, HINT3, IDH3G, CIMIP3, HS6ST1, ADAMTS6, MAPK12, MYLIP, VTN, PCMTD2, IFT140, TMEM126B, DLG4, IQGAP2, ACTR3B,
MIB2, KLF15, JADE1, CYGB, LBP, BTBD2, ZMYM3, ACAT1, CLDN5, APOB, ZHX3, HOXB4, CDC42BPG, NTN1, GCHFR, ARAF, VWA8, AFAP1L1, HMCN1, RING1, GPAM, SDC2, ACSF2, CCDC80, TYSND1,
PLBD1, PTGR2, TNFRSF11B, S1PR1, TM2D2, HHIP, DENND4B, GPR146, STK16, CHST7, CPED1, ACE2, LHFPL1, TGFBI, CPT2, HIVEP3, RBMS3, F13B, CCND2, ADAMTS7, BCL7A, NUAK2, MAT1A, RAMP1, ARVCF,
SLC25A16, MINAR1, PLCB4, BOK, FAT4, CNKSR3, EVA1B, KIRREL1, ADGRL4, MYO6, MICALL2, ECH1, ABCC9, KRT6A, FABP2, ADGRG3, GRHPR, UGT3A1, ADCK2, SUN2, ACADM, VAMP5, SPTBN2, IGF1R, GPR174,
SLCO2B1, NDUFS7, NPR2, HEPACAM2, NTN4, TMBIM6

Decreased expression (829):
NHP2 RHBDD1 EXT1 CNOT9 AIMP2 EIF4G2 IFRD1 TMEM209 TPI1 CDKN1A ADNP2 MAP3K6 CFL1 SF3B4 SEC31A ATF2 METTL2A UBE2J1 HGSNAT SQLE TJP2 ARL6IP5 ESF1 PLP2 TSPAN9
TENT4B BID TCERG1 NVL VPS35L CLCN7 MCM3 MTPN SLC10A3 TMED2 KRTCAP2 QSER1 P4HA2 TPM1 USP39 UBE2Z SF3B3 NID1 SUCO PPRC1 LSG1 EIF5B UBAP1 PDS5A DPH3
TXNRD1 MAP2K1 SMCR8 DNAAF5 EIF4A1 EEF1E1 PABPC4 RPS6KA4 EIF3B SNU13 PRPF19 EIF2AK2 NOP16 TMBIM1 RAB11FIP1 TPM3 SRF TOGARAM1 MED7 NOL11 SLC35F5 SUSD1 PDCL3 AFF4 KAT2A
AIDA HSPA4 RABIF TTLL12 PGS1 FRMD8 PHACTR4 NOP14 PDGFA NOL10 SEH1L TPR LRRFIP1 ITGA3 DBF4 SENP6 SEPTIN11 PGD ANKRD37 PSEN1 PPP1R15A OGG1 HIF1A ITGAV FHIP1B
PUM3 PLOD2 CCDC86 ADAR CD63 TMSB10 DHX15 CUL3 UBE2D2 CHAC1 ARF4 CYP51A1 CHAMP1 IFT81 COL12A1 CARS1 VHL SDAD1 GSPT1 KNOP1 RHOA CXADR TNFRSF12A PSME4 OST4
STAM2 KPNA4 RRP12 FAAP20 LRRC59 DPM2 UBE2O BZW2 NIFK PSD PUM2 NSUN2 KPNA1 TTC1 FYRD1 PSMD11 MSH6 IPO5 POLR1B ATG2A EIF5 CAST CLPTM1L NOLC1 DDX41
AGO2 TAF1 TRAF6 USP9X PEA15 COMMD10 MMGT1 POLD3 PPP1R13L BRI3BP GAR1 SARS1 CAMSAP2 TTLL4 DDB1 FHL3 ATIC RCC1 MEX3C EIF3D MYH9 PABPC1 F11R MOSPD1 RAD18
NOC3L GOLPH3 C4orf54 GARS1 CLNS1A TMPO URB2 CD14 TFG HS2ST1 PPP2R1A DGKD TNPO1 EIF2B5 UNC119B KIF2A SF3A2 PDLIM7 IPO7 AK6 NUDT5 DDX21 HMGA1 FBXW11 PIGM
ZC3HAV1 UBE2Q2 PMM1 NSDHL PUS3 TMED9 NDFIP2 CLU UBE2D3 EAF1 HCFC1 DHX29 DSTN USP34 GNAI3 DNM1L CCT2 RRAS2 RBM45 HAUS8 DUSP10 ELP5 DDX10 MTDH IFNGR2
WDR74 ELAVL1 MCM7 CNOT7 PCF11 BTG1 NBEAL1 GNG12 ETF1 JCAD ZWINT SRC MAK16 M6PR SIDT2 DNAJC10 SLC7A11 NABP1 REPS1 TNKS RLF NAP1L1 NAA25 CHAF1B TJP1
MRPL38 POLR1G SMARCA5 YWHAG RALA TCP1 EFR3A IL33 APPBP2 PRKCI UCK2 IKBKE HPRT1 PGAM1 GLA NUP188 MIS12 EDA2R SEC24B EXOSC2 UBQLN4 INTS5 HILPDA TMEM214 PDZD8
SPTAN1 TIRAP ABCE1 JMJD6 DDX52 STK38L NETO2 TSG101 GOLGA7 MYEF2 TUFT1 FAM50A TTC27 PGM1 TCEA1 ATG9B TMTC3 RPS6KA3 PIGQ WDR3 RRP7A WASHC5 ARHGEF5 RPH3AL MED14
UBL4A EIF2S1 NDC1 AGPAT5 TUBGCP4 CORO1C WDR5 IMPDH2 IBTK LCN2 MATR3 KATNBL1 SVIL ROCK2 KCTD3 PKP2 PDLIM5 AAK1 TUBB4B NCDN RDH10 ORM1 KRT8 ASCC3 PRMT2
SMOX ITSN2 TAF4B BRD2 ATAD1 PAWR NEK6 NUP153 JPT2 UTP18 DHX33 TCF7 NOP2 WDR75 PATL1 CD2AP CSTB CCDC127 HNRNPAB TRIM44 CITED2 SLC39A6 AFTPH PSAT1 PEAK1
RAB6A SMU1 IFFO2 NOL8 WASL PAPOLA JADE3 CFDP1 ARHGDIA DNTTIP2 ACTB PKM PRMT1 PHF10 WDR1 VRK3 TAB3 AKT1S1 SLC6A9 COG3 LLGL1 RAE1 CALD1 EIF4EBP1 DST
TNPO3 TPP2 RELB CAPN2 AGFG1 PWP1 XRN2 SENP3 ZNF384 NOP58 GPATCH4 METAP2 HDLBP MED21 RNPS1 PUS1 AGPS EXOSC1 EBNA1BP2 RSU1 C5orf15 PXDC1 CDC5L LY96 HEATR1
FRMD6 FLNB SERPINE1 FAM220A UCHL3 RARS1 EIF5A SLC2A1 SOCS6 ANXA5 EIF6 FBXO30 CEP170 MYC TGM2 ARL6 TFE3 DUSP5 NPAT MFAP3 TES TSC22D2 NUP50 TRIB3 XK
CDV3 NUP54 VAPA CNOT11 NOC4L SLC35F6 MPHOSPH10 FKBP1A HNRNPF RPSA TMEM43 YARS1 OTUD4 PSMD8 CNOT4 UBE2G2 TFDP1 C9orf72 MTHFD2 AJUBA TNFAIP3 RTKN CLN3 DDIAS MYBL1
BMS1 TMEM165 SMG7 ETS2 UHRF2 CAMLG RPS7 ERO1A ZSWIM4 SLC40A1 RAC1 PFKFB3 NUP93 APEX1 LYSMD3 ZNF280C MAPK1IP1L KDM3A WDR46 SFR1 B4GALT7 FXR2 MRPS18B KDELR2 BMP8B
DHCR7 ACOT9 MSMO1 PUS7 CCT6A E2F4 DNAJC2 TRMT61A MVP DYNC1LI1 MAP4 ZDHHC18 KARS1 RNF11 SMARCC1 ATG12 EGLN3 RANBP1 AFDN UBA2 DNAJC5 SSR3 SLC30A4 YRDC GNL2
DHX32 MAD2L1 TOR1AIP2 BCL2L1 ERLIN2 ARID5A TARS1 DCAF12 SLC12A2 SET PTPN23 LAS1L TUBB6 FAM135A PI4K2B RDH11 ATP6AP1 MCM6 RBM27 HGS HSPA9 IFT74 MYBBP1A SHOC2 PA2G4
KRAS HIP1R SUMO2 AAAS RBM28 PTK2 SLC18A1 RALGAPA1 CHMP4C DDX18 FAM162A RANBP2 PARD3 WDR43 EEA1 RALGAPB PPID ATF4 PPP2R2A NOB1 TLCD3A MAPK6 GAPDH UBAP2 KHDRBS1
DRC4 MDN1 NAF1 EIF2S2 ABCF2 TUBA1C ASPH IDE AFF1 RPF2 RND3 LAMTOR1 SLAIN2 TM4SF4 LIMS1 TBCE SIRAL2 SLC35E3 ANXA2 R3HDM1 ALKBH5 DKC1 ELOVL1 NUCLEOLIN ASCC2
ITGA6 ELOC PAK2 UBA6 ATP13A3 CCSER2 ATP6V1H CLTC SRPK1 POM121C XPO5 PNO1 ALG10 NPEPPS CEP192 S100A11 SRXN1 TASOR2 BTF3 AEN ZFAND2A LEMD2 PTPN14 METAP1 AQR
SMYD5 KDM5A ANXA7 ZNF281 VANGL1 CPSF2 SYNCRIP MDM2 ARHGAP21 SERP1 PRDM4 TMA16 CUL1 DDX27 ILK ALDOA FAF1 GIT1 NPM1 CCDC137 RUVBL1 FERMT2 SLC61A1 RSL1D1 NRAS
CEP162 CTTN RBBP7 ZDHHC5 NOC2L CALU CASP3 BTAF1 TXNL1 TEAD1 C1GALT1 SCYL1 EGLN1 EIF4E XPOT DMXL2 G3BP1 EIF3G IWS1 PTGES3 SPTY2D1 SACS RRP8 WDR77 PFN1
NUDCD1 SIKE1 FASTKD2 TAGLN2 TCEAL9 CAD PLRG1 IARS1 AQP8 PCSK9 VARS1 JMJD1C KTI12 PTPN2 KIF3A POLR3G SERINC5 BOP1 CTDSPL2 SERBP1 CMAS NEO1 SNRPD1 CAB39 PBDC1
BNIP3L SBNO2 NCKAP1 FST ATM INTS13 RPP38 PPIP5K2 DDX39A RANGAP1 UTP4 SCAF11 NASP UTP11 TP53 CSE1L RELA FTSJ3 SMAD3 SLC41A2 EXOC6B SURF4 ADM RAD21 PSIP1
HDGF UPP1 HAX1 PPP1R14B RPF1 SSB ZRANB2 SH3BP2 API5 RNF217 MAP4K5 SLC16A3 TNFAIP1 MAST2 SCN8A ANKRD50 HMGXB3 BAG3 IER3 DYRK3 NOL9 LRRC41 FAM168A SLC48A1 KPNB1
NARS1 PNRC1 PPP2CB PLAA YIPF5 ANP32B ACTL6A RNF4 EIF4E2 KTN1 PIP4K2C BTC TRAF3 MAP2K4 SLU7 GLS DHX37 SAMD4B IPO4 SLC3A2 CPNE8 ATR TSR1 PRELID3B GRWD1
IRAK3 FDPS IKBKG EFTUD2 TASOR NME7 CSTF2 PFKL GTF2H1 SMAD5 SOX9 CLIC4 NET1 SYPL1 ANKRD49 NCBP1 CLINT1 GSR PGK1 TSTD2 NKAPD1 DIS3 CARM1 SEPTIN7 SOCS5
THUMPD1 BLCAP FNDC3B PIK3C2A SQSTM1 PTBP1 SUZ12 NOP56 VCL ARRDC4 GNL3 FASTKD5 SMG5 IGF2BP2 PPAN SCAMP4 NDRG1 SAE1 SLC30A7 PDCD6IP CUL4B AP2B1 LIN54 RND1 OSER1
BPNT2 PDE12 RUBCN XPO4 MYADM KDM1A RSAD2 SRM DPH2 MTAP SLK USP14 BZW1 MAPRE1 TMEM140 FABP5 ESD SETX SLC35E4 KPNA3 CAP1 RETREG1 PSME3 C8orf76 KRT18
PPME1 DDX3X ALCAM INTS12

Study: GSE241036
Link: https://rummageo.com/term-search?q=GSE241036
